Set: K562 BMS-911543 10UM 24H
Species: Homo sapiens
Database: Enrichr library Sciplex Drug Perturbation Signatures 2025
Set type: genes differentially expressed after treatment with a drug or compound
Resource: https://jaspar.elixir.no/

Up-regulated or higher (500):
ABCA3, ABCB9, ABL1, ABO, ACSM3, ACTG1, ACTN4, ACVR1, AFG3L2, AGAP3, AIG1, AKAP9, AKR1A1, ALDH5A1, ANK3, ANKRD27, ANKRD28, ANKS6, ANTXR2, ANXA11, ANXA2, AP3M1, APAF1, ARHGAP6, ARPP19,
ASH2L, ATAD2, ATG7, ATP2A3, ATP5F1B, ATP6V0B, ATXN2, BAZ2B, BCR, BLM, BLTP3A, BLVRB, BMP2K, BOP1, BRCA1, BRIP1, BST2, BTAF1, BTBD9, BUB1, C2CD2, CA8, CAMTA1, CAPRIN1, CATSPERB,
CBFA2T3, CCDC12, CCND1, CCNI, CCT3, CCT4, CD164, CD53, CDC123, CDC42BPA, CDC45, CDK1, CDK5RAP2, CENPU, CEP290, CFLAR, CHD4, CKAP5, CLASP2, CLOCK, CLPX, CMIP, CMTR1, CNKSR3, CNOT2,
CNOT4, COG5, COLGALT2, COP1, COX4I1, CPE, CPED1, CPSF4, CST3, CTDSPL2, CTNNB1, CTSC, CTSD, CUL1, CUX1, CWC27, D2HGDH, DCAF5, DCAF7, DCAKD, DDIT3, DDIT4, DENND4C, DENR, DGCR2,
DHRS13, DHX36, DIAPH1, DIDO1, DIMT1, DMD, DMGDH, DMXL1, DNA2, DNAH14, DNMT3A, DNPEP, DPP7, DYNC1H1, DYNLL1, EDF1, EFTUD2, EGFL7, EIF2A, EIF3B, EIF3L, EIF4ENIF1, EIF4G3, EIF5, ELAPOR2,
ELL, ELOVL6, ENO1, EPC1, ESYT1, ETV6, EXOC4, EXOSC7, FAF1, FAM168A, FAM168B, FAM89A, FARS2, FAXDC2, FDPS, FKBP5, FKTN, FLNC, FLVCR1, FNBP1, FNBP4, FOXJ3, FOXP1, FTL, FXN,
FXYD5, GAB2, GATA1, GCN1, GDNF, GDPD1, GFOD1, GINM1, GLO1, GMPR, GNAQ, GOLIM4, GP6, GPC5, GPC6, GPR107, GRAMD1A, GRB10, GTF2IRD1, GUSB, H1-10, HAPSTR1, HBG1, HBZ, HIC2,
HIP1, HMGXB4, HNRNPA1, HNRNPC, HNRNPH1, HNRNPLL, HNRNPR, HOOK2, HSPA4, HSPA5, HSPG2, HYCC2, IGF2BP2, IGF2BP3, IL23R, IL6ST, IMMP2L, IQCK, ITM2B, JADE1, KCNQ5, KDM2A, KDM5A, KIAA0513, KIF18B,
KIF4A, KIZ, KLHDC10, KLHL15, KLHL22, KTN1, LAPTM5, LARP1, LARP4, LARP4B, LDAH, LETMD1, LOC112694756, LRBA, LRCH1, LRIF1, LRP6, LRRC40, LTBP1, LYL1, LYPLA1, LYPLAL1, MACO1, MARCHF6, MARCHF7,
MATR3, MECP2, MEF2A, MEF2C, MFGE8, MIMS1, MIPOL1, MOB3A, MTDH, MUSK, MYB, MYH10, MYO16, MYO18B, MYO1D, MYO3B, NAA50, NAV1, NBAS, NCAPG2, NCOA1, NDC1, NDUFS6, NEBL, NEDD1,
NEMF, NFATC2, NFATC3, NLK, NOC2L, NOL4L, NOSIP, NOSTRIN, NPM1, NR6A1, NUCB1, NUDCD3, NUDT19, NUDT4, NUP214, NUP88, OLA1, P2RX1, P4HA1, PABPC1, PACSIN2, PAN3, PARD3, PARD3B, PARP4,
PBRM1, PCNA, PCYOX1, PDCD4, PDPK1, PDS5A, PDZD8, PEX26, PFKFB4, PGK1, PHF19, PHGDH, PHIP, PIGL, PIGU, PIK3CB, PIK3CG, PLCL1, PLD3, PLIN3, PNKD, POFUT3, POLK, POM121, POTEF,
PPA1, PPARGC1B, PPFIA4, PPIG, PPIL2, PPME1, PPP1R16B, PPP2CB, PRAME, PRELID2, PRKAR1B, PRKCB, PRPSAP1, PRR11, PSMA1, PTBP2, PTDSS1, PTGES3, PTK2, PTP4A2, PTPN11, PTPN7, PUDP, PUM1, QKI,
RAB10, RAB2A, RAB31, RAB5A, RAB6A, RAD51B, RAD9A, RANBP9, RAP1GDS1, RAPGEF5, RB1CC1, RBL1, RBMX, RDH13, RDX, RELN, RERE, RERG, RHOQ, RIOK3, RLF, RNF11, RNF130, RNF138, RNF157,
RPL13A, RPL18, RPL18A, RPL30, RPL37, RPL38, RPL5, RPS16, RPS17, RPS27, RPS28, RPS29, RPS3, RPS4X, RPS6KC1, RPS9, RREB1, RSPH3, RUNX1, SART3, SATB2, SCAF1, SCAF11, SCCPDH, SECISBP2,
SENP6, SESN1, SFI1, SFMBT2, SH2B3, SH3D19, SIMC1, SLC16A1, SLC25A43, SLC29A2, SLC38A1, SLC38A6, SLC38A9, SLC3A2, SLC6A4, SLC6A8, SMAD2, SMARCC1, SMARCC2, SMC1A, SMC4, SMG6, SMU1, SMURF1, SMYD2,
SNRK, SNRPD2, SNX8, SOAT1, SPATS2, SPC25, SPPL2A, SPTLC2, SREBF2, SRGN, SRSF10, SRSF11, ST3GAL2, STAG2, STAM, STEAP1B, STIL, STK24, STON2, STRBP, STX18, STXBP4, STXBP5, STYXL1, SWI5,
TACC1, TBC1D20, TBCE, TBL1X, TBXA2R, TENT4B, TESC, TFDP2, TFRC, TGFB1, THAP7, TIMP1, TLK1, TLK2, TLN1, TMEM164, TMEM267, TMEM41A, TMEM41B, TNFAIP8, TNPO3, TNRC6B, TOP2B, TP53RK, TPM3,
TRA2A, TRAK1, TRIM24, TRIM33, TRPC4AP, TUBD1, TXN2, TXNDC11, TYW1B, UBA2, UBAP2, UBE3C, UBR2, UEVLD, UIMC1, UNC13B, UNC13D, UPF2, UQCRH, UROD, USP33, USP9X, UVRAG, VAPB, VCP,
VDAC3, VIM, VIRMA, VSIR, WDR33, WDSUB1, XPO7, YARS1, YIF1B, YME1L1, ZC3HAV1, ZCCHC17, ZDHHC14, ZEB2, ZFAND3, ZFC3H1, ZFYVE9, ZMIZ2, ZMYND8, ZNF207, ZNF623, ZNF652, ZNF655, ZRANB3, ZYG11B

Down-regulated or lower (499):
CIZ1, NUFIP2, DNAJC9, SCN9A, TFPI, TMBIM6, RBM26, SLTM, CHORDC1, HUWE1, RNF213, ZNF146, GLG1, NIPSNAP1, SEPTIN11, SNRNP70, NGLY1, BPTF, GOLGA4, MCU, RBBP4, WDR27, PTPRS, RABEPK, TMEM63A,
SSH2, ITCH, NSMCE2, KNL1, NMRAL1, NAA40, ABL2, ST3GAL3, HDGF, UBA6, RSF1, BAZ1B, TMEM168, TSLIG1, HERC2, SPTA1, MED13L, PPARD, DIP2A, RESF1, FAM13B, AFDN, DPP9, SERPINB9, ESRRB,
PHF21A, AGPS, SETX, STIP1, DNM1L, FAM13A, GCLM, SPRED1, SERBP1, YY1, FAM193A, RAB11FIP1, MAPK1, TMEM181, ELOF1, OSBPL8, KIF13A, PRKCA, YIPF6, ZNF292, UTRN, ARHGAP18, DST, FOXK1, GAN,
SND1, LRRC8B, RNF24, SORT1, RC3H2, VCL, RHOA, UBR4, DIP2B, RABGAP1L, SON, TUBA1C, TPX2, UBXN4, QSER1, NCOR1, MAPKBP1, ARIH1, HS2ST1, MLXIP, MAP3K4, TAF1D, RHOBTB3, ELL2, ERBIN,
ASPH, SFPQ, AK1, HELQ, SMARCA4, CABIN1, RNF34, RPS7, RHEB, TAPBP, DDB1, NFAT5, MARCHF3, PRCC, JMJD1C, FDFT1, CTBP2, CERT1, ZBTB44, EPB41, MSN, ADCY7, BRAF, FOXN2, VASP,
SSBP3, DOCK9, MAPK14, SRSF4, CDYL, PHF20L1, CENPP, ASPM, PGLS, STRN3, ABCC5, CCDC138, ABCF2, EXT2, UBE2R2, NAP1L1, TMEM135, WASHC4, CYRIB, CDC27, NT5C2, SLX4IP, RPL6, DRC8, XPR1,
FNDC3B, ABCF1, ARL15, TXNRD1, ZNRF3, ADAM17, SEC63, VAPA, YWHAB, SEH1L, YIPF4, CHD8, ARFGEF2, GGA2, SRP72, IKBIP, SEMA3A, NCAPD2, UBXN2A, CCT6A, WNK1, LEPROT, GTF2A1, CDH12, ATG5,
DNASE1, ZNF121, TGOLN2, FBXL13, CSTPP1, DNAH8, ST6GAL1, HLCS, SERPINA2, HDAC2, BOD1L1, RPL19, USP21, RNF168, NPLOC4, GATAD2B, DLGAP3, SPAG9, NFIB, CREB5, AFF1, TMEM209, KAT6B, SLC39A11, SUPT6H,
BTBD7, CNOT10, APTX, NMU, DCAF10, SETD5, CNST, CTTN, CLIC1, LDLR, VKORC1L1, SCFD2, MPHOSPH10, RICTOR, GOLM2, SNAP29, CCDC47, WASF2, SLAIN2, RO60, ARFGEF1, SIPA1L1, GOLGA8B, SLC45A4, ETFA,
UBAC1, PSMD14, ERCC8, SNX29, PHC2, NSD2, SLC35D4, RBM6, FGF13, ATP6V0A2, GSPT1, ARK2N, COX6A1, GOLGA3, PIP4K2A, KRT8, ZNF33A, SORBS1, ZYX, JAK1, GTF2F2, PAFAH1B1, ALDH18A1, MCM3AP, CEP170,
CADM2, UBTF, CDC14A, FBXO17, HS3ST3A1, EVL, MVD, MAML2, USP25, BMPR2, USP15, CLTC, PPP6R2, MTA3, MAP3K5, THOC1, PUM2, AKAP11, PARPBP, CASP8AP2, PRMT3, NCKAP1, PLEKHM2, MAP3K14, USP32,
MIA3, CHD9, SINHCAF, PPP1R21, FKBP14, ZNF800, USP36, PSMA5, USP8, TGFBR3, EIF3A, TMEM131L, DCP2, FNDC3A, ATP2A2, MSMO1, PCNX4, SPRED2, SAMD4A, GRB2, ATP2B1, DUSP16, RCSD1, LMBR1, CLCN3,
PRRC2C, GGT7, PPP4R3A, MFSD11, XPO1, SLC2A3, BTF3L4, PDE4A, TRPM7, SRRM2, PDE4D, UBE2L3, SCARB1, MGA, VPS54, MAN2A1, CFAP251, CCDC57, TUSC3, DFFA, SLC27A5, PSMB7, SAMSN1, SMYD3, GGPS1,
VMP1, CDKAL1, MAGI3, MSI2, POU2F1, UPF3A, ORC3, ANXA4, ADGRV1, THEM4, CMBL, COX5A, ILRUN, SLC25A17, VOPP1, CD44, AP3B1, KIF20B, DDI2, KRT19, GON4L, WRN, ADAMTS3, DNM2, PSMD2,
NR3C1, HBG2, RHBDD2, URB1, COPG1, SEMA4B, NLRP1, NSD1, SEC11A, MBNL1, CEP85, RPS18, FYB1, SOX6, SENP5, LMNA, CALN1, SRPK2, CENPE, MFHAS1, CELF2, CCNT1, TRIP12, TBC1D22A, KANSL1,
SPG11, PSME4, TMEM120B, DENND5A, ANKLE2, PPP2R5A, SKIC3, RNF216, TMEM230, DCTN4, TTF2, CHCHD2, KIAA0319L, UBE2Z, ANK1, GOLGA2, GATD1, SNX9, PKN2, TYW1, CHUK, PPM1E, GPHN, CEP57L1, DHX30,
ZNF106, TAC4, RBM28, GDI2, PRPF40A, NRF1, FANCA, RBM14-RBM4, ETNK1, CREBBP, LRRC61, ZNF804A, UBE2O, TPR, CANX, CDC73, ERGIC1, SLC35E3, SMAD5, KLHL18, ATF7IP2, RCL1, TMEM87A, TAF2, SLC20A2,
SUCLG2, GOLPH3, TASOR2, SLC25A21, MANBA, ITSN2, MYCBP2, USP34, BACH2, SEC31A, SET, PBK, SSBP2, SLCO2B1, RFX7, EIF2S3, GNB1, TNFRSF10B, KMT2C, CTNND1, SLC44A2, SEC13, PTPN4, ZNF496, TFCP2,
ACACA, CEP57, PDE4DIP, HEATR5B, ITFG1, METAP2, AOPEP, STK40, USP24, FRRS1, ZKSCAN1, ITPR2, RORA, MAN1A1, FYCO1, NEK1, DYNC2I1, NOL9, KDM3B, PPM1H, TMEM50B, CLASP1, SOS1, PARVB, GPHRA,
H2AC6, SLC7A11, GNAS, LIMA1, SLC6A6, ALDH1A2, SETD2, MBD5, ATP2B4, CXXC5, RFX2, SRRM1, GOLGB1, LRSAM1, USP42, R3HDM1, NCOA3, GBE1, TMEM131, TPP2, ATAD2B, SRFBP1, GLUL, SNX5
